Folic acid_C-33 A
Homo sapiens, Harmonizome dataset Tahoe Therapeutics Tahoe 100M Perturbation Atlas

Folic acid perturbation in C-33 A cell line (Tahoe Therapeutics)

Set type: drug perturbation
Association: gene-drug perturbation associations by differential expression of gene following drug perturbation
Measurement: gene expression by RNA-seq

Increased expression (100):
- ERBB4 (erb-b2 receptor tyrosine kinase 4)
- COL5A2 (collagen type V alpha 2 chain)
- TOX (thymocyte selection associated high mobility group box)
- ADGRG6 (adhesion G protein-coupled receptor G6)
- SOX5 (SRY-box transcription factor 5)
- SEMA3D (semaphorin 3D)
- LRBA (LPS responsive beige-like anchor protein)
- RERE (arginine-glutamic acid dipeptide repeats)
- APBB2 (amyloid beta precursor protein binding family B member 2)
- JMJD1C (jumonji domain containing 1C)
- NALF1 (NALCN channel auxiliary factor 1)
- USP9X (ubiquitin specific peptidase 9 X-linked)
- DST (dystonin)
- VMP1 (vacuole membrane protein 1)
- CDH18 (cadherin 18)
- GBE1 (1,4-alpha-glucan branching enzyme 1)
- KDM6A (lysine demethylase 6A)
- RAD51B (RAD51 paralog B)
- SFPQ (splicing factor proline and glutamine rich)
- PCBP2 (poly(rC) binding protein 2)
- RPL3 (ribosomal protein L3)
- YAP1 (Yes1 associated transcriptional regulator)
- GRID2 (glutamate ionotropic receptor delta type subunit 2)
- PHLPP1 (PH domain and leucine rich repeat protein phosphatase 1)
- RAPGEF2 (Rap guanine nucleotide exchange factor 2)
- CARD18 (caspase recruitment domain family member 18)
- ARID2 (AT-rich interaction domain 2)
- EEF1A1 (eukaryotic translation elongation factor 1 alpha 1)
- MCL1 (MCL1 apoptosis regulator, BCL2 family member)
- RCOR1 (REST corepressor 1)
- STAT1 (signal transducer and activator of transcription 1)
- TBC1D5 (TBC1 domain family member 5)
- VPS13B (vacuolar protein sorting 13 homolog B)
- CABIN1 (calcineurin binding protein 1)
- EEF2 (eukaryotic translation elongation factor 2)
- SSBP2 (single stranded DNA binding protein 2)
- NFIA (nuclear factor I A)
- EGR1 (early growth response 1)
- ZNF608 (zinc finger protein 608)
- POTEF (POTE ankyrin domain family member F)
- NUP58 (nucleoporin 58)
- BNC2 (basonuclin zinc finger protein 2)
- VCL (vinculin)
- BCAS3 (BCAS3 microtubule associated cell migration factor)
- VEGFC (vascular endothelial growth factor C)
- ANK2 (ankyrin 2)
- DDAH1 (dimethylarginine dimethylaminohydrolase 1)
- ARHGEF12 (Rho guanine nucleotide exchange factor 12)
- ID2 (inhibitor of DNA binding 2)
- PHF21A (PHD finger protein 21A)
- NFIB (nuclear factor I B)
- SYNE2 (spectrin repeat containing nuclear envelope protein 2)
- CCNL1 (cyclin L1)
- ADAM9 (ADAM metallopeptidase domain 9)
- UBA6 (ubiquitin like modifier activating enzyme 6)
- TMEM41B (transmembrane protein 41B)
- PTPN14 (protein tyrosine phosphatase non-receptor type 14)
- KMT2C (lysine methyltransferase 2C)
- EIF2AK2 (eukaryotic translation initiation factor 2 alpha kinase 2)
- KPNA4 (karyopherin subunit alpha 4)
- TENM3 (teneurin transmembrane protein 3)
- CXXC4 (CXXC finger protein 4)
- SNX3 (sorting nexin 3)
- KMT2E (lysine methyltransferase 2E (inactive))
- PDE8A (phosphodiesterase 8A)
- ELF2 (E74 like ETS transcription factor 2)
- AUTS2 (activator of transcription and developmental regulator AUTS2)
- DNAJC1 (DnaJ heat shock protein family (Hsp40) member C1)
- USP34 (ubiquitin specific peptidase 34)
- EXOC6B (exocyst complex component 6B)
- DHX9 (DExH-box helicase 9)
- MAML3 (mastermind like transcriptional coactivator 3)
- DYNC2H1 (dynein cytoplasmic 2 heavy chain 1)
- PDE4D (phosphodiesterase 4D)
- SPRED2 (sprouty related EVH1 domain containing 2)
- PSME4 (proteasome activator subunit 4)
- ANKS1B (ankyrin repeat and sterile alpha motif domain containing 1B)
- CEP112 (centrosomal protein 112)
- TSC22D2 (TSC22 domain family member 2)
- FOXP1 (forkhead box P1)
- TRAPPC9 (trafficking protein particle complex subunit 9)
- STIM2 (stromal interaction molecule 2)
- SP3 (Sp3 transcription factor)
- ANKRD36 (ankyrin repeat domain 36)
- SCAF8 (SR-related CTD associated factor 8)
- MARCHF7 (membrane associated ring-CH-type finger 7)
- PDK3 (pyruvate dehydrogenase kinase 3)
- USP47 (ubiquitin specific peptidase 47)
- CCDC14 (coiled-coil domain containing 14)
- GPHN (gephyrin)
- TBK1 (TANK binding kinase 1)
- WDFY3 (WD repeat and FYVE domain containing 3)
- PARD3B (par-3 family cell polarity regulator beta)
- TTC28 (tetratricopeptide repeat domain 28)
- TRIP12 (thyroid hormone receptor interactor 12)
- RNF145 (ring finger protein 145)
- SMAD4 (SMAD family member 4)
- ADAM17 (ADAM metallopeptidase domain 17)
- PCM1 (pericentriolar material 1)
- HOMER1 (homer scaffold protein 1)

Decreased expression (100):
- SCD (stearoyl-CoA desaturase)
- PTMA (prothymosin alpha)
- NEBL (nebulette)
- TMSB10 (thymosin beta 10)
- ACTG1 (actin gamma 1)
- RPS6 (ribosomal protein S6)
- GAPDH (glyceraldehyde-3-phosphate dehydrogenase)
- RPS8 (ribosomal protein S8)
- RPS24 (ribosomal protein S24)
- RPL11 (ribosomal protein L11)
- RPLP1 (ribosomal protein lateral stalk subunit P1)
- SOX4 (SRY-box transcription factor 4)
- TRIO (trio Rho guanine nucleotide exchange factor)
- RPS21 (ribosomal protein S21)
- RPL12 (ribosomal protein L12)
- LDHA (lactate dehydrogenase A)
- RPL26 (ribosomal protein L26)
- PRKDC (protein kinase, DNA-activated, catalytic subunit)
- RPS19 (ribosomal protein S19)
- TPT1 (tumor protein, translationally-controlled 1)
- RPL37A (ribosomal protein L37a)
- HSPD1 (heat shock protein family D (Hsp60) member 1)
- RPL34 (ribosomal protein L34)
- HSP90AB1 (heat shock protein 90 alpha family class B member 1)
- RPL23 (ribosomal protein L23)
- RPL35A (ribosomal protein L35a)
- GNAS (GNAS complex locus)
- RPLP2 (ribosomal protein lateral stalk subunit P2)
- HNRNPA2B1 (heterogeneous nuclear ribonucleoprotein A2/B1)
- RSL1D1 (ribosomal L1 domain containing 1)
- RPS11 (ribosomal protein S11)
- HMGB1 (high mobility group box 1)
- RPS27A (ribosomal protein S27a)
- RPL38 (ribosomal protein L38)
- KPNB1 (karyopherin subunit beta 1)
- HSPA5 (heat shock protein family A (Hsp70) member 5)
- DEK (DEK proto-oncogene)
- RPL31 (ribosomal protein L31)
- HSP90B1 (heat shock protein 90 beta family member 1)
- RPL19 (ribosomal protein L19)
- PGK1 (phosphoglycerate kinase 1)
- HSP90AA1 (heat shock protein 90 alpha family class A member 1)
- RACK1 (receptor for activated C kinase 1)
- RPS3 (ribosomal protein S3)
- VDAC1 (voltage dependent anion channel 1)
- RPS5 (ribosomal protein S5)
- NAP1L1 (nucleosome assembly protein 1 like 1)
- RPLP0 (ribosomal protein lateral stalk subunit P0)
- LOC112694756 (uncharaterized LOC112694756)
- GJA1 (gap junction protein alpha 1)
- NUCKS1 (nuclear casein kinase and cyclin dependent kinase substrate 1)
- RPS13 (ribosomal protein S13)
- CANX (calnexin)
- RPL28 (ribosomal protein L28)
- ACACA (acetyl-CoA carboxylase alpha)
- RPS28 (ribosomal protein S28)
- CAVIN1 (caveolae associated protein 1)
- MYL12A (myosin light chain 12A)
- HMGA1 (high mobility group AT-hook 1)
- RPL32 (ribosomal protein L32)
- RPL36A (ribosomal protein L36a)
- RPL13A (ribosomal protein L13a)
- NARS1 (asparaginyl-tRNA synthetase 1)
- RPL8 (ribosomal protein L8)
- PTGES3 (prostaglandin E synthase 3)
- CSE1L (chromosome segregation 1 like)
- LARS1 (leucyl-tRNA synthetase 1)
- RPL18 (ribosomal protein L18)
- ZNF33A (zinc finger protein 33A)
- HNRNPH1 (heterogeneous nuclear ribonucleoprotein H1)
- NF1 (neurofibromin 1)
- SERBP1 (SERPINE1 mRNA binding protein 1)
- RPS29 (ribosomal protein S29)
- ARL6IP1 (ARL6 interacting reticulophagy regulator 1)
- S100A9 (S100 calcium binding protein A9)
- YWHAB (tyrosine 3-monooxygenase/tryptophan 5-monooxygenase activation protein beta)
- BLTP2 (bridge-like lipid transfer protein family member 2)
- SF3B2 (splicing factor 3b subunit 2)
- HNRNPU (heterogeneous nuclear ribonucleoprotein U)
- WSB1 (WD repeat and SOCS box containing 1)
- EIF5B (eukaryotic translation initiation factor 5B)
- RPL4 (ribosomal protein L4)
- RPS14 (ribosomal protein S14)
- TUBB (tubulin beta class I)
- CCDC47 (coiled-coil domain containing 47)
- KDM3A (lysine demethylase 3A)
- RPS16 (ribosomal protein S16)
- MAP4 (microtubule associated protein 4)
- RPL36 (ribosomal protein L36)
- HMGB2 (high mobility group box 2)
- DNAJA1 (DnaJ heat shock protein family (Hsp40) member A1)
- EMP1 (epithelial membrane protein 1)
- IARS1 (isoleucyl-tRNA synthetase 1)
- GNL3 (G protein nucleolar 3)
- CRK (CRK proto-oncogene, adaptor protein)
- NT5C2 (5'-nucleotidase, cytosolic II)
- RPL37 (ribosomal protein L37)
- IFI6 (interferon alpha inducible protein 6)
- ZNF217 (zinc finger protein 217)
- RPL7L1 (ribosomal protein L7 like 1)
